Organism: Homo sapiens
Source: Enrichr library LINCS L1000 Chem Pert
Set type: genes differentially expressed after treatment with a drug or compound
Resource: https://clue.io/

Up-regulated or higher (94):
- ARHGAP12 (Rho GTPase activating protein 12)
- HLF (HLF transcription factor, PAR bZIP family member)
- CFLAR (CASP8 and FADD like apoptosis regulator)
- DOCK6 (dedicator of cytokinesis 6)
- ZNF629 (zinc finger protein 629)
- BTF3P11 (basic transcription factor 3 pseudogene 11)
- ARID4B (AT-rich interaction domain 4B)
- ARHGAP19 (Rho GTPase activating protein 19)
- LDB3 (LIM domain binding 3)
- DHTKD1 (dehydrogenase E1 and transketolase domain containing 1)
- HCK (HCK proto-oncogene, Src family tyrosine kinase)
- LOXL1 (lysyl oxidase like 1)
- INPP5B (inositol polyphosphate-5-phosphatase B)
- OLFML2B (olfactomedin like 2B)
- ACSF2 (acyl-CoA synthetase family member 2)
- BRD3OS (BRD3 opposite strand)
- INTS9 (integrator complex subunit 9)
- IMPG1 (interphotoreceptor matrix proteoglycan 1)
- CLEC16A (C-type lectin domain containing 16A)
- NR0B2 (nuclear receptor subfamily 0 group B member 2)
- ANGEL2 (angel homolog 2)
- DICER1 (dicer 1, ribonuclease III)
- MARS1 (methionyl-tRNA synthetase 1)
- FSD1 (fibronectin type III and SPRY domain containing 1)
- TMEM258 (transmembrane protein 258)
- HNRNPA3 (heterogeneous nuclear ribonucleoprotein A3)
- TAF4 (TATA-box binding protein associated factor 4)
- PODNL1 (podocan like 1)
- ZNF512B (zinc finger protein 512B)
- PPIA (peptidylprolyl isomerase A)
- ARHGEF10 (Rho guanine nucleotide exchange factor 10)
- ARHGEF3 (Rho guanine nucleotide exchange factor 3)
- GAPDH (glyceraldehyde-3-phosphate dehydrogenase)
- IGSF9B (immunoglobulin superfamily member 9B)
- IGHM (immunoglobulin heavy constant mu)
- JUN (Jun proto-oncogene, AP-1 transcription factor subunit)
- ISYNA1 (inositol-3-phosphate synthase 1)
- FOXC2 (forkhead box C2)
- ZCCHC24 (zinc finger CCHC-type containing 24)
- CCL25 (C-C motif chemokine ligand 25)
- PATJ (PATJ crumbs cell polarity complex component)
- JPT2 (Jupiter microtubule associated homolog 2)
- PPCDC (phosphopantothenoylcysteine decarboxylase)
- UBQLN2 (ubiquilin 2)
- PPP2R3B (protein phosphatase 2 regulatory subunit B''beta)
- KPNB1 (karyopherin subunit beta 1)
- NCR3 (natural cytotoxicity triggering receptor 3)
- ABI2 (abl interactor 2)
- GMFB (glia maturation factor beta)
- ALG12 (ALG12 alpha-1,6-mannosyltransferase)
- TGFB2 (transforming growth factor beta 2)
- ART3 (ADP-ribosyltransferase 3 (inactive))
- KIF17 (kinesin family member 17)
- RGS9 (regulator of G protein signaling 9)
- MAPRE3 (microtubule associated protein RP/EB family member 3)
- ITFG2 (integrin alpha FG-GAP repeat containing 2)
- TBC1D1 (TBC1 domain family member 1)
- ELK4 (ETS transcription factor ELK4)
- IGF1R (insulin like growth factor 1 receptor)
- C11orf71 (chromosome 11 open reading frame 71)
- VCL (vinculin)
- DNMT1 (DNA methyltransferase 1)
- GFI1 (growth factor independent 1 transcriptional repressor)
- IFNGR1 (interferon gamma receptor 1)
- MYBL2 (MYB proto-oncogene like 2)
- PTK2B (protein tyrosine kinase 2 beta)
- ABHD2 (abhydrolase domain containing 2, acylglycerol lipase)
- NOS2 (nitric oxide synthase 2)
- ERLIN1 (ER lipid raft associated 1)
- CALY (calcyon neuron specific vesicular protein)
- CLCNKB (chloride voltage-gated channel Kb)
- PRCP (prolylcarboxypeptidase)
- KCNN4 (potassium calcium-activated channel subfamily N member 4)
- CTBP2 (C-terminal binding protein 2)
- TCF21 (transcription factor 21)
- FPGS (folylpolyglutamate synthase)
- HSPA1L (heat shock protein family A (Hsp70) member 1 like)
- C2CD5 (C2 calcium dependent domain containing 5)
- NR0B1 (nuclear receptor subfamily 0 group B member 1)
- TCF20 (transcription factor 20)
- ZNF492 (zinc finger protein 492)
- ADRA1A (adrenoceptor alpha 1A)
- INF2 (inverted formin 2)
- DSP (desmoplakin)
- PPP1R12B (protein phosphatase 1 regulatory subunit 12B)
- AASS (aminoadipate-semialdehyde synthase)
- BTNL2 (butyrophilin like 2)
- PPFIBP2 (PPFIB scaffold protein 2)
- CDHR1 (cadherin related family member 1)
- IL13RA1 (interleukin 13 receptor subunit alpha 1)
- CD4 (CD4 molecule)
- APOBEC3G (apolipoprotein B mRNA editing enzyme catalytic subunit 3G)
- ITSN2 (intersectin 2)
- UBE2C (ubiquitin conjugating enzyme E2 C)

Down-regulated or lower (105):
- AAK1 (AP2 associated kinase 1)
- ABCA5 (ATP binding cassette subfamily A member 5)
- ABCA6 (ATP binding cassette subfamily A member 6)
- ACSBG1 (acyl-CoA synthetase bubblegum family member 1)
- AGK (acylglycerol kinase)
- AGL (amylo-alpha-1,6-glucosidase and 4-alpha-glucanotransferase)
- AKT1 (AKT serine/threonine kinase 1)
- ALOX5AP (arachidonate 5-lipoxygenase activating protein)
- AOX1 (aldehyde oxidase 1)
- AP1S1 (adaptor related protein complex 1 subunit sigma 1)
- AP1S2 (adaptor related protein complex 1 subunit sigma 2)
- ARID1A (AT-rich interaction domain 1A)
- ASPH (aspartate beta-hydroxylase)
- ATF7IP (activating transcription factor 7 interacting protein)
- ATG9A (autophagy related 9A)
- ATP5MG (ATP synthase membrane subunit g)
- ATP6V0C (ATPase H+ transporting V0 subunit c)
- ATP9A (ATPase phospholipid transporting 9A)
- B4GALT2 (beta-1,4-galactosyltransferase 2)
- BCAT1 (branched chain amino acid transaminase 1)
- BDH2 (3-hydroxybutyrate dehydrogenase 2)
- BHLHE40 (basic helix-loop-helix family member e40)
- BMP1 (bone morphogenetic protein 1)
- BRF1 (BRF1 general transcription factor IIIB subunit)
- BRIX1 (biogenesis of ribosomes BRX1)
- CACNA1I (calcium voltage-gated channel subunit alpha1 I)
- CACNB1 (calcium voltage-gated channel auxiliary subunit beta 1)
- CALM1 (calmodulin 1)
- CAPNS1 (calpain small subunit 1)
- CAPRIN1 (cell cycle associated protein 1)
- CAPRIN2 (caprin family member 2)
- CCDC33 (coiled-coil domain containing 33)
- CCDC40 (coiled-coil domain 40 molecular ruler complex subunit)
- CCL18 (C-C motif chemokine ligand 18)
- CCL5 (C-C motif chemokine ligand 5)
- CCZ1 (CCZ1 vacuolar protein trafficking and biogenesis associated)
- CD164 (CD164 molecule)
- CD55 (CD55 molecule (Cromer blood group))
- CD7 (CD7 molecule)
- CDC14B (cell division cycle 14B)
- CDC23 (cell division cycle 23)
- CDC42 (cell division cycle 42)
- CDKN2D (cyclin dependent kinase inhibitor 2D)
- CEACAM5 (CEA cell adhesion molecule 5)
- CIB2 (calcium and integrin binding family member 2)
- CLN3 (CLN3 lysosomal/endosomal transmembrane protein, battenin)
- CPSF7 (cleavage and polyadenylation specific factor 7)
- CSPG4 (chondroitin sulfate proteoglycan 4)
- DAG1 (dystroglycan 1)
- DCPS (decapping enzyme, scavenger)
- DLD (dihydrolipoamide dehydrogenase)
- DNAH17 (dynein axonemal heavy chain 17)
- DNTTIP2 (deoxynucleotidyltransferase terminal interacting protein 2)
- DSN1 (DSN1 component of MIS12 kinetochore complex)
- EBP (EBP cholestenol delta-isomerase)
- EEF1D (eukaryotic translation elongation factor 1 delta)
- EHMT1 (euchromatic histone lysine methyltransferase 1)
- EID1 (EP300 interacting inhibitor of differentiation 1)
- EIF1AX (eukaryotic translation initiation factor 1A X-linked)
- EIF4B (eukaryotic translation initiation factor 4B)
- ENPP1 (ectonucleotide pyrophosphatase/phosphodiesterase 1)
- EPHA3 (EPH receptor A3)
- EPS8 (EGFR pathway substrate 8, signaling adaptor)
- ERLIN1 (ER lipid raft associated 1)
- ETF1 (eukaryotic translation termination factor 1)
- EXTL1 (exostosin like glycosyltransferase 1)
- FBXW7 (F-box and WD repeat domain containing 7)
- FGA (fibrinogen alpha chain)
- GAR1 (GAR1 ribonucleoprotein)
- GCAT (glycine C-acetyltransferase)
- GINS2 (GINS complex subunit 2)
- GOLPH3L (golgi phosphoprotein 3 like)
- GP2 (glycoprotein 2)
- HFE (homeostatic iron regulator)
- HLA-DRA (major histocompatibility complex, class II, DR alpha)
- NALF2 (NALCN channel auxiliary factor 2)
- NOP14-AS1 (NOP14 antisense RNA 1)
- NPAS2 (neuronal PAS domain protein 2)
- NPBWR2 (neuropeptides B and W receptor 2)
- NPRL2 (NPR2 like, GATOR1 complex subunit)
- NPRL3 (NPR3 like, GATOR1 complex subunit)
- NR5A2 (nuclear receptor subfamily 5 group A member 2)
- NRXN2 (neurexin 2)
- ODAD2 (outer dynein arm docking complex subunit 2)
- OXA1L (OXA1L mitochondrial inner membrane insertase)
- PEBP1 (phosphatidylethanolamine binding protein 1)
- PIGB (phosphatidylinositol glycan anchor biosynthesis class B)
- PIK3R3 (phosphoinositide-3-kinase regulatory subunit 3)
- PIN1 (peptidylprolyl cis/trans isomerase, NIMA-interacting 1)
- PMP22 (peripheral myelin protein 22)
- POP4 (POP4 ribonuclease P/MRP subunit)
- POU4F2 (POU class 4 homeobox 2)
- POU4F3 (POU class 4 homeobox 3)
- PTPN1 (protein tyrosine phosphatase non-receptor type 1)
- RADX (RPA1 related single stranded DNA binding protein, X-linked)
- RETREG2 (reticulophagy regulator family member 2)
- RPL23AP7 (ribosomal protein L23a pseudogene 7)
- RTN2 (reticulon 2)
- SHC1 (SHC adaptor protein 1)
- SLITRK2 (SLIT and NTRK like family member 2)
- SNTB2 (syntrophin beta 2)
- SOX11 (SRY-box transcription factor 11)
- STK10 (serine/threonine kinase 10)
- STX1A (syntaxin 1A)
- ZNF79 (zinc finger protein 79)

Gene list: CPC008 A375 24H-ncgc00242335-01-10.0
